# BRD-K23531129_-666_HEPG2_6.0_h_10.0_um

Organism: Homo sapiens
Source: Harmonizome dataset LINCS L1000 CMAP Signatures of Differentially Expressed Genes for Small Molecules
Set type: small molecule perturbation
Association: gene-small molecule associations by differential expression of gene following small molecule perturbation
Measurement: gene expression by L1000 assay

Increased expression (54):
- KLF6 (KLF transcription factor 6)
- EGR3 (early growth response 3)
- EGR2 (early growth response 2)
- MBNL2 (muscleblind like splicing regulator 2)
- PRG2 (proteoglycan 2, pro eosinophil major basic protein)
- UGDH (UDP-glucose 6-dehydrogenase)
- MAFF (MAF bZIP transcription factor F)
- NR4A3 (nuclear receptor subfamily 4 group A member 3)
- APOLD1 (apolipoprotein L domain containing 1)
- HES1 (hes family bHLH transcription factor 1)
- FOSB (FosB proto-oncogene, AP-1 transcription factor subunit)
- RBP1 (retinol binding protein 1)
- ZFP36 (ZFP36 zinc finger CCCH-type)
- IER3 (immediate early response 3)
- BTG2 (BTG anti-proliferation factor 2)
- NAMPT (nicotinamide phosphoribosyltransferase)
- CHI3L1 (chitinase 3 like 1)
- RGCC (regulator of cell cycle)
- CD44 (CD44 molecule (IN blood group))
- MPZL2 (myelin protein zero like 2)
- GPNMB (glycoprotein nmb)
- STK38L (serine/threonine kinase 38 like)
- KLK5 (kallikrein related peptidase 5)
- F11R (F11 receptor)
- VTCN1 (V-set domain containing T cell activation inhibitor 1)
- EMP1 (epithelial membrane protein 1)
- MT1M (metallothionein 1M)
- CD9 (CD9 molecule)
- CAV1 (caveolin 1)
- S100A8 (S100 calcium binding protein A8)
- FOSL1 (FOS like 1, AP-1 transcription factor subunit)
- EGR1 (early growth response 1)
- GEM (GTP binding protein overexpressed in skeletal muscle)
- ATF3 (activating transcription factor 3)
- ID4 (inhibitor of DNA binding 4)
- CADM1 (cell adhesion molecule 1)
- NAV2 (neuron navigator 2)
- NR4A2 (nuclear receptor subfamily 4 group A member 2)
- RND3 (Rho family GTPase 3)
- 1060P11.3
- SERPINE1 (serpin family E member 1)
- VEGFA (vascular endothelial growth factor A)
- ADIRF (adipogenesis regulatory factor)
- TNC (tenascin C)
- CHIC2 (cysteine rich hydrophobic domain 2)
- HBEGF (heparin binding EGF like growth factor)
- RGS2 (regulator of G protein signaling 2)
- NR4A1 (nuclear receptor subfamily 4 group A member 1)
- EREG (epiregulin)
- G0S2 (G0/G1 switch 2)
- CRABP1 (cellular retinoic acid binding protein 1)
- BTG1 (BTG anti-proliferation factor 1)
- RNASE1 (ribonuclease A family member 1, pancreatic)
- SPARCL1 (SPARC like 1)

Decreased expression (29):
CCNF, CPS1, PRKCA, NACC2, TLCD3A, KRT17, PHF20, PRKCB, FOLR1, KDM5D, POU2AF1, COCH, ALOX5, RPS11, MUC5B, BASP1, IL17RB, SNCA, RPS6KA1, NR2F1, CRK, CDC25B, COL7A1, TCN1, JCHAIN,
CLGN, IRS2, CRIP1, F5
